CRCGN009_HEPG2_24H:M19
Homo sapiens, Harmonizome dataset Carcinogenome Chemical Perturbation Carcinogenicity Signatures

kepone 21.2 um perturbation at 24 h in HEPG2 (Carcinogenome)

Set type: small molecule perturbation
Association: gene-small molecule perturbation associations by differential expression of gene following small molecule perturbation
Measurement: gene expression by L1000 assay

Increased expression (1000):
LCN2, TIMP2, P4HTM, BZW2, PPP1R13B, FCHO1, SQOR, ST3GAL5, ATP11B, TRAPPC6A, NR1H2, TENT4A, GFOD1, CAPN1, SOCS2, PTGS2, ARL4C, RAI14, IFNAR1, IL1B, CEBPD, CPSF4, MUC1, UBQLN2, FUT1,
IGFBP3, DFFA, E2F2, CCNA1, H2BC21, BUB1B, CORO1A, ITFG1, STK10, MAMLD1, NOTCH1, TERT, GHR, CCDC92, FAIM, CIAO3, MSRA, DPH2, NOL3, DNM1, CCL2, CDKL3, LOXL1, SORBS3, ARMCX4,
PAF1, JCAD, KIFBP, ZFP36, SOX2, NFKBIE, HERC6, EED, STX4, GPC1, KLHL9, SLC16A2, TSC22D3, PTK2B, PRKX, FZD1, RFTN1, SNX7, DYRK3, EMC10, THSD4, CAB39L, SH3BP5, PLP2, AIPL1,
WASHC5, ZNF589, TRHDE, NCS1, SARM1, SYP, FRMPD4, CSNK1E, ROBO3, PPARD, RAB11FIP1, LY6G6C, PMM2, HEBP1, CTSD, EML3, MOCS1, TRIM13, CDK3, KIAA1614, APOL5, ADGRG1, G6PC2, GPR45, PTK2,
PRAF2, CNPY3, RFNG, SPIN2A, EDN1, MOK, RPL39L, TAS2R3, AP3B2, PROP1, KCNA1, GNAT2, PTPRK, KCNC4, ZKSCAN3, ATP6V1B1, SLC27A3, CACNA1C, BNC1, COLEC10, PLA2G2F, WNT5B, MMP24, RBPJL, IER5,
DCAF4, RRS1, TGFB3, TRIM46, ACVRL1, SSTR4, TFAP2A, ICAM5, CDH22, SATB1, TIPARP, HCN4, MTFR1, CHAC1, CRYGA, FGF5, PCDHGA9, RPS6KA6, GJB5, NPR1, MAPK11, ZNF250, FSCN2, UNC13A, RAC2,
ZBTB48, CDC42EP3, LRRK1, KLK5, PIK3CA, RNF2, BARX1, CRYBA2, ETS1, KIF26B, PRKAG2, RAB11FIP2, IQGAP1, MOB3B, IL37, SYNPO2, TBX5, ZNF623, WNT7A, RTL8A, PRTN3, GPR176, VAV3, ESR2, SNAP25,
OR2C1, GPR87, UBE2L6, NHERF4, DOT1L, FOXE3, HOXA2, PRDM11, CXCR4, P2RY4, IL36R, SDK2, TXNL4B, OR10H3, ADRA2B, IL1R1, INPP4B, ZNF500, PRLH, GADD45A, JRKL, LIN37, TEF, KLK8, JHY,
KRT32, GNAT1, GRIN2B, TBXA2R, ONECUT1, CDC45, ARHGAP8, ST8SIA3, ZKSCAN4, ARMCX5-GPRASP2, ADAM30, SAMD4B, NXPH3, GUCY2D, CLDN14, CHRM5, ZBTB3, C2CD2, ATG10, FEZF2, NEUROD1, PCDHB1, POU6F2, TACR2, NHLH1,
EPS8L1, GRIN2A, FOLR3, HABP2, BACE2, CD200R1, GPR32, LMAN1L, IMPG2, ZNG1A, PTCD2, ELMO3, LIN7B, FMNL3, HCRTR1, SLC34A1, FGFR2, PLA2G4A, TBC1D17, FGF18, ZSCAN9, DRP2, KRTAP5-3, INA, HTR3B,
ARPIN-AP3S2, IKBKB, RIC3, VGLL1, ARMC7, GJA9, GHRH, ZNF154, SBDS, KCNB1, CRX, SAYSD1, GPR161, MSLN, HOXA3, WNT16, MUC16, GLI2, ZNF362, PTPN21, SSTR2, PI4K2A, LYN, ANGPTL2, PCDHGA11,
H2BC15, CHST4, ZBTB7C, LOC124900193, LPAR3, NR5A1, CALCR, PDE7B, PSG2, ALAS1, HRK, CA7, LDOC1, DUSP11, SLC9A3, STARD8, NEU2, TASL, CAMSAP2, PGAP4, SV2A, DNAH2, PMFBP1, CCDC57, RGCC,
PSG11, ACTL6B, KCNE1, PLXNB1, PTPRN, ERO1B, SERPINB2, FOXH1, KCNJ14, BTK, GNB3, ANO2, PDE6A, TRAPPC14, SLC43A3, OPN1MW3, PRKCE, NPVF, GTF2IRD2B, KCNB2, EFNB3, EYA3, EXPH5, EPN3, ZNF557,
ZNF34, SNAI1, TACR3, HPCA, CLEC5A, HPSE, GPR75, PDE6H, FOXD1, AQP7, AANAT, PRKG1, GPR50, TREH, ALX3, SLC22A14, TP53I11, PARP6, PNRC1, USP29, KRT83, DNAJC28, CSDC2, KATNIP, SNPH,
FSHB, PRRG3, CAPN11, NPDC1, KCNH6, OR7C1, PPP1R37, VENTX, UCP1, CROT, OPN1SW, TAS2R4, MEIS2, NXPH4, TMEM40, ABCC8, RAPGEF1, EMX1, WRNIP1, CYB561, CACNG3, SH2D3C, JADE2, CLPS, CDHR1,
OR10J1, NPY4R2, GAS6, PSORS1C1, NFATC4, CYP4B1, ZFR2, STON1, IFT22, CPLX3, SLCO3A1, GPR15, HMOX1, LY6H, GABRA4, MAPKAPK5, TDRD12, TBX4, NPHP1, CACNB3, SPINT4, SLC5A2, APOBR, BRSK2, PTPN6,
SMIM40, RAB3B, NVL, SCRN3, TYW2, BRS3, KITLG, RPUSD2, MTNR1B, HAO2, BACE1, DKK3, EHD2, GPR173, CRLF2, BSN, TRIM56, PTPN1, AIFM2, EXT1, DNAJB5, LOC102725023, SEC14L4, FFAR3, DGKA,
ZBED2, MMP2, MCHR1, RTN2, DGKB, TAS2R16, FN3K, ABHD4, CAMK1D, DLK2, PRRG2, ARL4D, SIGLEC9, CALCRL, PPM1E, KLHL1, PDE5A, ADAMTS13, SMAD3, SLC19A3, ARHGAP22, AMELY, COQ8B, MMP27, ETV3,
POLR1D, SST, POLM, RIPK4, CCT8L2, GABRR1, DUSP4, PRDM9, HSFX2, GLT8D2, MSI1, KIR3DL1, IL10RB, CRELD2, RGL2, TANC2, RBM41, KCNJ5, DYNC2H1, ELAC1, FGF23, OTUD7B, IFT27, H4C7, CNGA3,
SHC3, KIAA0408, E4F1, DENND1B, OR5I1, GNL1, TULP1, NACAD, SCN3B, RASA2, TULP2, LPXN, HDGFL3, CASP10, GPR12, RIMBP2, ADAMTS12, FSHR, KLK15, BAMBI, LRFN3, KCND1, ADAP2, FBXW10B, PDE12,
OR2J3, TAF5L, PRAMEF10, CNTN2, CHKB, DNAI4, GLRA1, TAB1, GRB7, DNASE1L2, ALOX15B, PSG5, RCVRN, OR3A1, TBX6, ALOXE3, LINC02210-CRHR1, VTCN1, USP27X, XPNPEP3, ADRA1A, ZIM3, FICD, GTPBP2, EPB41L4A,
ADCYAP1R1, MAP7D3, GEMIN8, ORC3, OPRD1, ZNF221, PRKCI, GJD3, EFR3B, SPINT1, GPR85, CEBPE, ST8SIA2, TRHR, ZFP2, PTPN7, GCNT4, CCL1, PREX2, HOXB1, ADAMTS7, CRB1, SPATA7, JAG2, IAPP,
CRYBA4, SLC35A1, STARD5, GJA5, ZNF215, PLD2, FBXL12, REM1, DMTF1, BTC, RRH, PROZ, KLK1, BCO1, TRIP11, ATF7, TAS2R7, OMD, PSG7, A4GNT, CBR1, ARHGEF4, CDKL5, SLC1A7, HS3ST3A1,
GIPR, STAP2, KCNAB3, ST7L, GUCY1A2, ABCG4, TULP3, SCN8A, TEX11, CCDC71, CYP17A1, WNT7B, PGM5, BEST2, SLC15A3, LGI2, HTR1B, SLC8A2, MAPK12, SLC30A4, MC5R, MYO3A, ARHGAP25, RHBDL1, LGALS13,
CETN1, ARHGEF9, RGS20, HLA-DRA, SRI, PDE6B, PITPNM3, HFE, AVPR2, KCNJ9, IQSEC2, NTNG2, PLCH2, MCOLN1, RASGRF1, HAO1, CDH6, C5AR2, PTMS, HRH2, IL25, ZNF74, KIRREL1, TRPC6, SLC4A5,
WLS, CAMK2A, ZNF514, OCRL, NR2E3, NIPAL2, NEU3, CHRM2, ARR3, GRIK4, UGT1A8, OLFML2A, ZNF318, NFASC, HLX, HUNK, TIMM50, FRMPD1, TAS2R9, ZNF225, OCM2, LYZL6, CDKL1, FBXL18, RNASEL,
MED25, TOR1A, RARG, CYP2A6, IL10RA, DOC2A, FOXJ2, OR1D2, GFM1, KMT2D, PRKACG, GHSR, SYNPO, PODNL1, CCDC33, CALHM2, LRRN2, KIR2DL4, PDCD1LG2, OR12D3, COL19A1, OXCT1, PRDM10, ZNF696, OR2J2,
TCP10L, CELSR2, ENDOU, GNG13, SLC27A6, C2CD3, PAX3, PKDREJ, P2RX6, GPR21, RIPK1, LZTR1, HHLA1, SOX14, MAGIX, POM121L2, KIAA0319, RHBDF1, KCNG1, GBX2, AJAP1, NDUFAF5, AKT3, CLXN, ST18,
CCNK, ZNF280B, PTGS1, EFCAB14, RLBP1, KCNA5, STIMATE, CSF1, ZFYVE26, ZSWIM8, RUSC2, NMBR, LOC124906280, IL4R, ADCYAP1, INSRR, KL, HTR1E, PTPN9, FGFBP1, ARHGAP35, LINC02854, CALM3, CUBN, KCNA10,
GJB4, ANGPTL3, ARMCX1, BDKRB1, FAM234B, OR2B2, SPAM1, MMP1, TBX1, CABP2, THBS2, CCDC30, DAGLA, SPRED2, SNCB, RAB40A, BRME1, MLNR, PRRG4, AMOT, DNMT3A, VSX1, HECW1, SEMA3C, GPATCH2L,
GDAP2, TEX13A, TNFAIP8L2-SCNM1, CYP7B1, CDK5R1, ASIC3, DGKQ, MID2, PPEF1, ADCY6, PRDM12, PGLYRP1, CKMT1A, NIT1, CUZD1, YPEL5, ITIH1, IDO1, EPAS1, CDX4, COPZ2, TREM2, A4GALT, SCIN, SERPINI2,
SEMA3D, CNGA1, STXBP5L, ST6GALNAC5, PACS1, VAMP1, EPX, ADRA1B, RNF17, RGS19, HSF4, AKAP5, CRABP2, SLITRK2, ANKRD6, OR1G1, ZNF235, ELAVL4, NHLH2, PNLIPRP1, KRTAP2-3, RXFP3, PCDHA2, RSPH6A, MMP24OS,
CNPY4, SNAPC4, INSIG1, ADH1A, CHAMP1, H2BC12, NTSR2, CHD6, PACC1, AGAP2, MYBL1, LATS1, NOVA2, EXO5, CACNA1F, PCDHA6, MAGEC3, CA5B, PPIP5K1, CYSLTR1, KCNH1, ZSCAN26, ALX4, SLC6A7, ZBTB44,
FAM153A, LAP3, H2BC3, MPP2, SEMA7A, ADGRD2, GRIK1, CPLANE1, ATP2B3, PSG6, CELSR1, ARHGEF17, SPRYD7, JPH2, CRMP1, OR3A2, OR1D4, PAX1, HSF2BP, H1-5, AFM, PDE1B, EPHA3, RIN3, LHX3,
CNOT4, ANXA1, MGAM2, PCSK2, PCDHA9, IL22, PRELP, PTPRU, FAM246A, AVPR1A, CEMP1, GABRG3, DBF4B, TMEM265, SPACA1, GPR162, SLC8B1, DOC2B, TAPBP, DNAJC6, CEP41, TNFRSF11A, FLCN, PKD2L2, PPP1R10,
RASA3, IPO9, PRSS16, STK38, RAD21L1, BHMT, CTRC, DOP1B, RASAL1, EPHB1, RFX3, FAAP20, SCN3A, GPR132, MKNK1, IL9, NRL, ESS2, WDR5B, POLH, TAC4, BPY2B, PCK1, CDHR5, CHRNA10,
NYX, H2AP, FUT5, SLC20A2, SWAP70, GPR25, CA6, SLC7A4, SLC22A2, SCN2A, MMUT, BMP10, HIC1, CNOT3, KCNJ6, NOX3, NUP62, PMAIP1, GK2, NEUROG1, JADE3, MC3R, LHB, KIF17, CABP1,
LARP6, EFCAB6, OMP, FETUB, DSE, CYP2C19, CBR3, RHEX, RAB36, IFT54, TAS2R1, VWA7, ZNF354A, CELA3B, FGF22, CPA2, NR5A2, AK5, CHRNB4, ALS2CL, TIGD6, PLA2G2E, TRPM8, SORCS3, B3GALT4,
TMPRSS6, MSR1, DAPP1, NRDE2, SPON1, URB1, IFT38, SSTR1, ADAMTS20, TMEM53, L2HGDH, MMP9, KCNIP2, TREML2, GRIK3, CLIP3, RUNDC3A, XDH, CREBL2, SUSD4, MTNR1A, SPATA17, MTMR10, SIRT4, FABP3,
SLC22A13, RFX1, CIBAR1, HOXB8, OR2H1, SLC25A28, RAPGEF3, SCN10A, APLP1, NEUROG2, OR3A3, CCDC144A, RAI2, MED15, TMEM212, BICDL1, FAABTP, INHBA, ELF4, ZNF507, PHAF1, POU4F3, PXDN, SIRPA, MYCL

Decreased expression (1000):
LRPAP1, B4GAT1, CASC3, PIK3R4, CNDP2, THAP11, CD320, DHRS7, TIMM9, RPIA, GALE, ANKRD10, PLK1, ETFB, ARFIP2, PCBD1, GAA, MRPL12, LBR, SUV39H1, PYCR1, PROS1, CCNA2, PSMG1, PARP1,
POLR1A, STAMBP, PLEKHJ1, ABCF3, ADI1, CASP7, SACM1L, TM9SF2, PUF60, STK25, CRYZ, ENOPH1, HDAC2, GLOD4, ANXA7, CDK4, HMGA2, AKR7A2, RNASE7, MELK, TOP2A, TXLNA, CLTC, NNT, TRAPPC3,
PCNA, CASP3, ASCC3, C2CD5, BLCAP, HSD17B11, CHPT1, TCERG1, STMN1, ABCB6, SDHB, BLMH, PGAM4, UBE3C, CCT7, CDC20, PKIG, PSME2, RPP38, FASTKD5, MRPS16, POLE2, MCM3, AFG3L2, PPP2R3C,
ASF1B, CDK1, SPAG4, POLR2I, EAPP, BCL7B, PSME1, PCCB, ATP6V0B, PLOD3, IQGAP2, SCAND1, BST2, EZH2, PGM1, CEBPA, EPB41L2, SLC7A5, ADO, CDK6, ELAVL1, DAG1, SLC5A6, LGMN, CDC25B,
SCCPDH, SLC2A6, ZDHHC6, CEMIP2, TIMM13, CMC2, MLEC, FDFT1, NCK2, RPS4Y1, GDF15, COG4, AGMAT, IL32, RFC2, STUB1, KDM3A, NRIP1, TRPC4AP, CD151, SLC35F2, PAFAH1B3, KDELR2, JPT1, MRPL19,
ZNF274, TSPAN3, ECHS1, PSMD3, MRPL23, MYC, NFKBIA, SH3D19, KDM1A, LSM6, MARCKSL1, ATP1B1, IDH1, PPP1CA, SNX6, FHL2, IARS2, SLC35B1, CENPN, FKBP3, PPM1H, MRPS7, NEDD8, CHMP4B, HDAC1,
GTF2A2, PGRMC1, GMPPA, TXNDC5, LAGE3, LYPLA1, CDC123, MRPS2, CHSY1, GADD45GIP1, CCT3, EDF1, HNRNPR, AMDHD2, NIPSNAP1, TUFM, TARBP1, DSG2, TBC1D4, DDB2, CHEK2, IBTK, TCTN1, ENDOG, COG2,
GCSH, MED24, UQCR10, PSMD10, SPDEF, GTF2E2, SNX17, GRWD1, RHOB, DCTD, TSPAN6, POLR2F, AKT1, MYDGF, TTC28, LOC112694756, ANXA5, RBBP4, TESC, ALDH18A1, CIRBP, ODAM, ERH, HMG20B, AKAP8,
ITGAE, DTYMK, SLC25A4, CARMIL1, EBNA1BP2, GMDS, URM1, TSPAN4, CNIH1, DAZAP1, NAP1L4, UBE2C, IER3, VAT1, TATDN2, SLIRP, UBP1, DHX29, ASPSCR1, GALNT2, C1GALT1, RPL36AL, RSRC1, LASP1, SNRPF,
KRT10, LSM7, COCH, SEC23A, PEBP1, SAMM50, IMPA2, TWF2, SELENOF, METTL9, MCM10, ICAM3, LSM4, PIP5K1B, ARMCX6, COL9A3, UGDH, PMF1-BGLAP, OLA1, RPS26, PPP1CC, STOML2, ACOT9, CHERP, COLGALT1,
SPTBN1, ANP32E, P4HA2, JADE1, UBB, DHRS11, TSKU, AP1AR, GNPDA1, MRFAP1L1, EIF3B, PSMB3, COMMD3, SEPHS1, RXYLT1, NDUFS5, CPVL, RSAD1, VKORC1, DBF4, YTHDF2, MRGBP, SEC61A1, TLCD3A, PLOD1,
SUB1, SIAH2, RBM14-RBM4, DCK, CCT4, SPTAN1, SLC19A2, MSX1, SMARCD2, SRSF9, BNIP3, ATP1A4, COMMD3-BMI1, TMEM11, S100P, ABCE1, CHST11, MAPK1IP1L, HSD17B10, COMMD1, IGF2BP2, RPS27A, BLVRA, NUP85, KIF14,
LARS2, PHYH, RPS12, NAE1, RTRAF, TMX1, ALG6, NDUFB6, BDH1, GINS2, DYNLRB1, LGR5, VAPA, MAGED1, MED28, TMCO1, MAD2L1, EML4, TPM1, EXOSC9, TBCA, CDC6, MNAT1, SNRNP25, SMARCA4,
NPR2, ATMIN, QDPR, SRP54, PDIA5, ATP5IF1, U2SURP, LRIG1, SACS, RPS27, MTTP, DDX1, RPS19, TPX2, NAPG, ZNF556, MBNL3, CNPY2, ERBB2, PTGES3, C5, OAZ1, LRRC20, UTP20, DYNC1H1,
TFDP1, PCM1, MGST2, RNMT, LSM5, PREB, POP5, EMID1, DNM1L, MRPL34, SUZ12, SNAPC1, ETV4, CARM1, PRPSAP1, HSPD1, RTCB, USP22, SLC25A46, RPL23A, GLRX, ARL4A, HNRNPA2B1, WDR12, GCFC2,
HYOU1, AAR2, CST3, PHB1, TNNC2, TACC3, HNRNPM, HOOK2, RPL37, UAP1, CHMP6, ECI2, RPS29, BUD23, HPRT1, PRKCZ, RPS13, MRPL46, GALNT1, ANAPC1, NCOA6, DYNLL1, OTUD3, PARP2, POLR2G,
COPB1, SUPT16H, VWA8, ANAPC5, CKAP5, ATRAID, CENPA, MRPS30, CLTA, SERBP1, UBA6, SLC41A3, GABPB1, TLR4, ADAM10, ZNHIT3, PTER, RPLP0, GRSF1, RALY, LSM2, RPL39, NDUFC1, RPS23, STX10,
SLC22A3, CKS1B, CBX3, IPO5, CTTN, PSMB4, PRDX4, ZMIZ1, RAB8A, FER, XPO1, DDX10, CDKN3, PSMA3, IFRD2, FRG1, RSU1, DNAAF2, RPN2, RNF126, MAGEA12, ITGB1BP1, CTR9, MAGEA1, EIF1AY,
RPL41, XPO6, IFT52, NELFB, RPL36, USP1, MAPK6, GPX2, SLC39A6, DDX3Y, CCDC59, POLR3K, BOLA2B, HNRNPH2, RPP30, SEH1L, DLGAP5, ACTC1, LANCL2, DMAC2, ENTPD6, EEF1A1, PUM2, MUL1, ANP32B,
LYRM1, ADGRE1, ZNF443, CENPX, COASY, S100A3, ARL6IP4, CDT1, HAUS4, CIB1, HSPA14, TIMM23, TRAPPC2L, SLC2A8, SIGMAR1, RPL7, RPS8, GALNT10, EDC4, VPS26A, TMEM134, TOMM34, RPL6, POLR3D, RNF114,
POLDIP2, PIAS3, HIGD1A, TFF3, SF3A1, ZNF106, UQCRQ, PDSS1, LOC100533997, KANSL1, COXFA4, SLC25A10, MEAF6, MYL6B, RPS15, APOA2, ELF2, CRLF3, PSMB7, MSH6, RBFA, GNAI2, IDH3A, S100PBP, TUBG1,
GID8, ATP5F1A, ARHGAP19, SPDL1, SRSF3, LOC128031832, GLB1, BLTP3B, ACAA1, CYTH1, CRYL1, PRR7, GCNT3, SERPIND1, RPLP1, ITIH2, TMEM135, GPC3, TPD52L2, FBXL4, SPTLC1, NCOA1, MSL1, PPP1R8, COPZ1,
UQCRC2, TMED1, ACTA1, RPS18, SEC13, CEP43, FAH, NOLC1, FXN, RPS15A, PLS1, TCEAL4, TPM3, PIP4K2B, PLIN3, APOH, VCP, VDAC2, LDHD, LRBA, ARGLU1, NUDC, SLC25A37, R3HCC1, RPL18,
RAB20, EIF5, MRPL16, RPS3A, RNPS1, PPIA, MTX1, SOD1, RPL35, EMC6, PHGDH, RPA3, MID1IP1, MAN1A1, TLE1, CAMKMT, MEMO1, GLRX5, GPX4, KLHL21, GDE1, FKBP11, MAGEA2B, AGA, MYCBP,
DDX46, MUC7, CCT6A, RPL27, CHST2, ATP6V1G1, BLM, PSMB1, NDC1, RPL32, CHI3L2, HMMR, DUSP6, AHSG, DLK1, CD58, TBC1D16, COA3, NDUFA3, FOXO4, NUTF2, EPRS1, COX17, CHD1, CCND1,
SSR2, ERP29, CETN3, SEPTIN9, GRPEL1, TBCB, NDUFA1, MAP2K3, SSUH2, ATP1B3, KARS1, RPS6, CDIPT, SORD, BECN1, CENPE, ATP6V0E2, TCN1, TSEN2, PPID, WASHC4, MAP2K2, MCM5, RRAGA, PSMB6,
NANS, CBFB, ATP5MC1, PIGK, CSE1L, CAPN7, POLA1, PLEKHB1, SCARB1, RPL11, APOO, ARL6IP1, RELN, PTP4A2, E2F6, EXOSC8, DNAJB2, EMC8, IGFBP1, RRP1B, RPL18A, HMGB2, HOMER1, CDKN1B, RPS4X,
GOLPH3, SREK1, RPL21, CCNB1, RMDN1, WDR1, B2M, CCL19, ANKRD17, UPF3A, SYNGR3, PMPCA, KPNA3, RPS17, MMP24-AS1-EDEM2, TFPI, SLC27A5, EFNA4, PTPN12, PDSS2, KRT18, RETREG3, STK26, GDI2, TSNAX,
PAICS, GTPBP6, ANXA6, H2AZ1, PARP4, MACROD1, CDK2AP2, DDX5, NDUFAB1, LANCL1, BTBD3, SNX5, RPL7A, PPIH, SAA4, MYBPC1, GOLM1, ZFYVE16, UBE2S, FTL, TOMM22, HKDC1, ARPC5L, YTHDF3, CHKA,
STX18, UBL5, SRMS, MRPS17, SNRPG, PRPS2, CDCA3, IFI35, ANAPC10, STT3A, RBM15, CRY1, ATP5MC3, APOA1, ARFGAP2, MRPS35, RPS2, UROS, CAPNS1, YWHAH, MZT2B, KLC1, DUSP3, INTS12, RPS10,
TTC27, CDH2, RPS27L, SKIC8, NDUFB1, ZNF518A, SERP1, TRIM28, CDKN2D, FUCA1, DCPS, PRCP, TZMP1, ITPA, COQ3, HSD17B12, PRPSAP2, MRPL11, MPZL1, MAP4K4, PSMD8, RUVBL1, EIF4E, HPD, GCDH,
NRBF2, ZMPSTE24, FBXO7, PAXIP1, APOB, PEPD, CPPED1, HEATR3, PRKAB2, GET1, GPN1, MRPS15, POLR2L, HSP90AA1, MBIP, RNASEH2A, SSR1, RWDD3, GCH1, DCLRE1A, NFS1, GPATCH8, SRBD1, PNKP, CNOT9,
RAB5IF, HSPE1, PCBP4, CH25H, SNRPB, TSPAN8, DNAJC10, ACTR10, YRDC, DNMT3B, NPY, UBE2E3, EEF2, RPN1, SLC25A11, GCA, FAM174C, TMPO, RNF4, DPY19L1, TIPIN, PHC2, POLG2, TASP1, HMGXB4,
FIS1, CD164, RPL19, ABITRAM, UBE2M, AGTPBP1, COPS4, NSD2, PDCD5, RPL14, LRRC59, SLC35A3, PTMA, DCXR, CDK2AP1, ECT2, FAM50A, TBC1D10C, SMYD5, PROM1, APPL1, TMEM106C, ING1, HMGN1, NES,
PPT1, LMNB1, EXOSC10, BATF3, ATP5ME, ZNF83, SELENOP, MYF6, PTBP1, ARMCX5, POU4F1, VPS4A, BABAM2, KDM5D, AATF, EEIG1, TMEM87A, NASP, UCKL1, RPL9, ADISSP, PPIP5K2, PRPF18, DCTN3, CSNK1G2,
GATB, ANKRD40, PITPNM1, PRDX1, TERF2IP, UTP11, TUBB4B, JMJD6, TFF1, TMEM258, EHBP1, POTEF, MAGED2, ZBTB11, UFSP2, ID2, BCLAF1, MORF4L2, NELFA, DPM1, UBE2D1, CENPU, HNRNPU, RBP4, NINJ1,
CDC34, ATP5PD, LOC124907782, TOMM70, ATF5, PRC1, NPC2, TUBA1B, ZBTB24, SOBP, SPPL2A, PFAS, MICU2, LAMP2, LPGAT1, GZMA, CSTF3, CLCN3, ARF5, UBE2A, ANP32A, SEC16A, ANO10, NDUFB7, GOLGA4,
ANG, XPOT, APOE, COX5B, NFIL3, PPIC, ELOVL6, PRNP, PCDHB3, CHRNA5, SCAF8, TMED3, SMCO4, UQCRH, IST1, INTS13, TRAPPC12, UBC, DHRS2, NT5DC2, PRMT5, TBPL1, EIPR1, NUP133, INPP5A,
IGF2R, TSG101, KRR1, ATP5MJ, PSMC6, PLK4, UCHL5, RBM6, RNF187, CCDC22, SPHK1, DUSP13A, RPL13A, GNAS, SEPTIN6, ARPP19, AGBL5, CCDC90B, ZCCHC24, NHERF1, MXRA7, TMEM38B, FAM222B, NDUFA13, AKIRIN1,
NDN, IMPDH2, SUCLA2, RETSAT, THYN1, UBXN6, KLHL41, SRSF2, SULT1A2, PIGH, PLA2G15, DCP2, MYL1, EIF4H, SOX9, PPM1G, KIAA0232, DDX54, TSPAN14, SP3, HDAC4, MTCH2, RNFT2, HSF2, PDIA6
